Gene set: Bmal1 Liver Knockout ZT16 GSE70497
Species: Mus musculus
Database: Enrichr library RNA-Seq Disease Gene and Drug Signatures from GEO
Study: GSE70497
Set type: genes differentially expressed between conditions of a GEO RNA-seq study
Resource: http://www.ncbi.nlm.nih.gov/geo/

Up-regulated or higher (498):
2810459M11Rik, Bltp1, 9030619P08Rik, 9530068E07Rik, Abca2, Abca6, Abca8b, Abcb11, Abcb4, Abcc2, Abcc3, Abcd2, Abcg5, Abcg8, Abhd14b, Abhd17c, Acat3, Acbd5, Acnat2, Acot12, Acox2, Adk, Adss1, Agt, Agtr1a,
Agxt, Ahsg, Akr1a1, Akr1c6, Alb, Aldh16a1, Aldh8a1, Ambp, Amdhd1, Amfr, Amy1, Ang, Angptl3, Anxa5, Aox3, Apoa1, Apoc1, Apoc3, Apoc4, Apof, Apoh, Aqp9, Arfgef2, Arg1, Arhgef12,
Arrdc3, Asgr1, Atf5, Atl3, Atp11c, Atp1a1, Avpr1a, Azgp1, Baat, Bbox1, BC089597, Bche, Bdh1, Bnip3l, Bsg, C130074G19Rik, C1rl, C2cd2, C3, C4b, C4bp, Nhsl3, C8g, C9, Cald1,
Calm2, Camk1d, Ca8, Cbr1, Cbs, Ccni, Cd164, Cd5l, Cd81, Cd9, Cdc50a, Cdo1, Cds2, Ceacam1, Cept1, Ces1b, Ces1c, Cfb, Cfh, Cfhr2, Cfi, Cgnl1, Chd4, Chd9, Chka,
Chp1, Cisd1, Clmn, Clpx, Cluh, Cmtm6, Col18a1, Col4a1, Col4a2, Comt, Coq8a, Cox7a2l, Cp, Cpn2, Cpt1a, Creg1, Crot, Crp, Csad, Csf1r, Cth, Ctsb, Ctsh, Ctsl, Ctss,
Ctsz, Cyp17a1, Cyp26a1, Cyp2a12, Cyp2b9, Cyp2c29, Cyp2c37, Cyp2c40, Cyp2c50, Cyp2c54, Cyp2c55, Cyp2c68, Cyp2c69, Cyp2c70, Cyp2d10, Cyp2d22, Cyp2f2, Cyp3a16, Cyp3a25, Cyp3a41a, Cyp3a41b, Cyp3a44, Ilrun, Dazap2, Dbi,
Dcaf11, Dcaf6, Dcaf8, Dcn, Dctn2, Ddah1, Ddx3x, Ddx5, Deptor, Dhdh, Dhrs3, Dmgdh, Dpys, Dsc2, Dsg1c, Dsg2, Dusp6, Ece1, Echdc3, Eef1a1, Eef2, Ei24, Eif3e, Eif4b, Eif4ebp2,
Eif5, Elovl3, Ephx1, Errfi1, Etfa, Etfdh, Evi5, F12, F2, F5, Fah, Washc2, Fbxo21, Fetub, Fgb, Fgg, Fn1, Ftcd, Fuca1, Gabarapl1, Gc, Gch1, Gckr, Gclc, Gclm,
Gfra1, Gjb1, Glo1, Glrx, Gls2, Glul, Gm10275, Gm10288, Gm15500, Mtrnr2l7, Gm2a, Dhrs7l, Cfhr4, Gm4952, Gng12, Gnmt, Got1, Gpcpd1, Gpd1, Gpld1, Gss, Gstm1, Gstm2, Gstm3, Gstm4,
Gstm6, Gstm7, Gstt3, Gtf2i, Gulo, H1f0, Haao, Hacl1, Hal, Hbp1, Hectd2, Hgd, Hmgcs2, Hnf4a, Hnrnpk, Hnrnpl, Hp, Hpn, Hpx, Hrg, Hsd11b1, Hsd17b13, Hsd3b5, Hsd3b7, Htatip2,
Id2, Ifitm3, Igfbp1, Iigp1, Ildr2, Inf2, Irf7, Itgb1, Itih1, Itih2, Itih3, Itih4, Itm2b, Kat2b, Kif1b, Kif1c, Klf9, Klhdc7a, Klkb1, Kng1, Kng2, Kynu, Lamp2, Laptm4a, Lbp,
Lcat, Lcp1, Ldha, Lgals9, Lipc, Lonp2, Lpl, Lrp1, Lrp5, Ly6e, Lyz2, Man1a, Man2a1, Mat1a, Mbl2, Mfsd1, Mgam, Mia3, Miga1, Mims1, Mims2, Mlxipl, Morf4l1, Mpc2, Mpeg1,
mt-Nd2, Mt1, Mt2, Mug3-ps, Mug1, Mug2, Mxd4, Myo18a, Myo1b, Naca, Ndfip1, Ndrg1, Ndrg2, Ndst1, Nipsnap1, Nit2, Nop53, Npm1, Nqo2, Nr1d2, Nr1i3, Nrn1, Nsmf, Nt5e, Nudt4,
Oaz1, Obp2a, Osgin1, P2rx4, Pabpc1, Paics, Pank1, Papss2, Pbld2, Pcbp2, Pcca, Pcdh1, Pck1, Pcmtd1, Pemt, Pigr, Pipox, Pitpnb, Pklr, Plg, Pls3, Plxnb2, Pm20d1, Pnp, Pnpla7,
Pon1, Ppm1a, Prdx1, Prkar1a, Prkd3, Prlr, Pter, Ptms, Ptp4a2, Ptprf, Ptprk, Pttg1ip, Pygl, Pzp2, Qsox1, Rab5b, Rack1, Rapgef4, Rcl1, Rdh7, Retreg1, Retreg2, Rgn, Rmdn2, Rmnd5a,
Rnase4, Rnf10, Rnf125, Rnf149, Rpl10-ps3, Rpl10a-ps1, Rpl13a, Rpl17, Rpl19, Rpl23, Rpl26, Rpl4, Rpl7, Rpl9, Rplp0, Rps10, Rps18, Rps24, Rps3, Rps3a1, Rps4x, Rps6-ps4, Rps9, Scarb1, Scarb2,
Sdc2, Sdc4, Sdr42e1, Sdr9c7, Sds, Serinc1, Serinc3, Serpina12, Serpina1a, Serpina1b, Serpina1c, Serpina1d, Serpinc1, Serpind1, Serpinf1, Serpinf2, Serping1, Sf3b1, Sh3d19, Shmt1, Slc10a1, Slc16a2, Slc17a1, Slc1a2, Slc22a1,
Slc22a26, Slc25a25, Slc2a2, Slc34a2, Slc38a3, Slc3a1, Slc40a1, Slc4a4, Slc6a13, Slc6a6, Slc7a2, Slc8b1, Slco1a4, Slco1b2, Slco2a1, Socs2, Son, Spp1, Sppl2a, Srrm2, Srsf5, St3gal1, St6gal1, Stat5b, Stom,
Sult1a1, Sult1d1, Sult3a1, Tab2, Tapt1, Tax1bp1, Hc, Tfr2, Tgoln1, Thnsl2, Thrap3, Tlcd4, Tle5, Tm4sf4, Tmbim6, Tmem106b, Tmem176a, Tmem176b, Tmem59, Tmprss6, Tpt1, Tpt1-ps3, Trf, Trim24, Tspan12,
Ttc36, Ttpa, Ttr, Tut7, Tymp, Ubb, Ube2d3, Ube2r2, Ubxn1, Ugp2, Ugt2b1, Ugt2b35, Ugt2b36, Ugt2b5, Ugt3a2, Ulk1, Uroc1, Vps13d, Vtn, Wbp1l, Wdr26, Wdtc1, Ywhae

Down-regulated or lower (499):
Aacs, Aadac, Aars1, Aass, Abat, Abca1, Abcd3, Abcg2, Abhd2, Abhd6, Acaa1a, Acaa1b, Acaa2, Acacb, Acat1, Acly, Aco1, Aco2, Acot1, Acox1, Acsf2, Acsl1, Acsl5, Acsm1, Acss2,
Actb, Actg1, Adap2, Adh1, Adh5, Adhfe1, Adipor2, Afm, Afmid, Agpat2, Ahcy, Ahsa1, Ak2, Alas1, Aldh1a1, Aldh1a7, Aldh1l1, Aldh2, Aldh3a2, Aldh4a1, Aldh6a1, Aldh7a1, Aldob, Angptl4, Aplp2,
Apoa2, Apoa5, Apob, Apoc2, Apoe, Aqp8, Arf1, Arf4, Arl6ip1, Asl, Ass1, Atl2, Atosa, Atp2a2, Atp5f1a, Atp5f1b, Atp5mc1, Atp5mc3, Atp5pb, Azin1, B2m, BC005537, Bhmt, Bmp1, C1ra,
C6, C8a, C8b, Ca3, Calm1, Calr, Canx, Caprin1, Cat, Cct3, Cers2, Ces1d, Ces1e, Ces1g, Ces2a, Ces2c, Ces2e, Ces3a, Ces3b, Chchd10, Chchd2, Chd3, Chdh, Chpt1, Cltc,
Clu, Cmah, Col27a1, Copa, Copg1, Cox6a1, Cox6b1, Cpox, Cps1, Cpt2, Crat, Creb3l3, Creld2, Crip2, Cxadr, Cyb5a, Cyb5b, Cyb5r3, Cyp1a2, Cyp2a4, Cyp2a5, Cyp2b10, Cyp2c23, Cyp2c67, Cyp2d26,
Cyp2d9, Cyp2e1, Cyp2j5, Cyp3a11, Cyp3a13, Cyp4a10, Cyp4a12a, Cyp4a14, Cyp4v3, Cyp51, Cyp7a1, Cyp7b1, Cyp8b1, Nopchap1, Dap, Dbt, Ddc, Ddost, Ddt, Decr1, Dhcr24, Dhcr7, Dio1, Dlst, Dnaja1,
Dnajb11, Dnajc3, Dpy19l1, Dpyd, Ebp, Ech1, Eci1, Edem1, Eef1g, Egfr, Eif1, Eif4a1, Eif4g1, Eif4g2, Eif5a, Elovl5, Elovl6, Eno1, Entpd5, Ephx2, Ero1b, Etfb, Etnppl, Fabp1, Fads1,
Fads2, Fasn, Fbp1, Fdft1, Fdps, Fga, Fgf1, Fkbp4, Flnb, Fmo1, Fmo5, Fth1, Ftl1, G0s2, G6pc1, Gale, Gapdh, Gas6, Gcdh, Gck, Gda, Gfm1, Ghitm, Ghr, Gjb2,
Glud1, Glyctk, Gm10053, Gm10359, Gm12671, GM15662, Gm29216, Gm8893, Got2, Gpam, Gpat4, Gpt, Gpt2, Gpx1, Grip2, Grn, Gsta3, Gstp1, Gstt2, Gys2, H2-D1, H2-K1, H2-Q10, Hadha, Hadhb,
Hagh, Hamp, Hao1, Hba-a2, Hbb-bs, Hdlbp, Hes6, Hmgcs1, Hmox1, Hnrnpa2b1, Hnrnpa3, Hnrnpc, Hpd, Hsd17b10, Hsd17b11, Hsd17b12, Hsd17b4, Hsd17b6, Hsd17b7, Hsd3b3, Hsp90aa1, Hsp90ab1, Hsp90b1, Hspa4l, Hspa5,
Hspa8, Hspa9, Hspd1, Hspe1, Hsph1, Hyou1, Ide, Idh1, Idi1, Igf1, Igfals, Igfbp2, Il6st, Inmt, Insig1, Isoc2a, Ivd, Ivns1abp, Keg1, Kmo, Kpnb1, Krt18, Krt8, Kyat1, Lactb2,
Lars2, Lcn2, Ldhd, Ldlr, Lgals8, Lman1, Lman2, Lpgat1, Lpin2, Lrg1, Lrrc3, Lrrc59, Lss, Magt1, Manf, Maob, Mapkapk2, Masp2, Mcfd2, Mdh1, Mdh2, Mgll, Mgst1, Miga2, Mknk2,
Mlec, Mme, Morf4l2, Mpc1, Mpst, Mrap, Msrb1, mt-Atp6, mt-Atp8, mt-Co1, mt-Co2, mt-Co3, mt-Cytb, mt-Nd1, mt-Nd3, mt-Nd4, mt-Nd4l, mt-Nd5, mt-Nd6, Mtss1, Mup10, Mup11, Mup14, Mup15, Mup16,
Mup17, Mup18, Mup19, Mup3, Mup7, Mybbp1a, Myh9, Nadk, Nampt, Nat8, Nat8f2, Nfic, Nherf1, Nme2, Nnmt, Nr1h4, Nrep, Nudt7, Odc1, Oplah, Orm1, Orm2, Os9, Ostc, Otc,
P4hb, Palld, Paqr7, Paqr9, Pcbp1, Pcp4l1, Pcsk6, Pctp, Pcx, Pdia3, Pdia4, Pdia6, Pdxk, Pebp1, Per2, Pex11a, Pgk1, Pgpep1, Pgrmc1, Phyh, Plin2, Plin5, Pmvk, Pnkd, Ppa1,
Ppib, Prdx6, Preb, Prg4, Prkar2a, Prkcsh, Prodh2, Ptma, Ptp4a1, Rab1a, Rad23b, Ran, Rbp4, Rdh16, Reep6, Retsat, Rorc, Rpn1, Rpn2, Rps2, Rsrp1, Saa1, Saa2, Saa4, Sar1b,
Sardh, Scd1, Scp2, Sdc1, Sdf2l1, Sdha, Sdhb, Sdhd, Sec14l2, Sec14l4, Sec24c, Sec24d, Sec31a, Sec61a1, Sel1l, Selenbp2, Selenop, Sephs2, Serp1, Serpina10, Serpina1e, Serpina3k, Serpina3m, Serpina3n, Serpina4-ps1,
Shmt2, Slc17a3, Slc22a30, Slc25a10, Slc25a13, Slc25a15, Slc25a20, Slc25a39, Slc25a5, Slc26a1, Slc35b1, Slc37a4, Slc38a4, Slc46a3, Slco1a1, Snd1, Sod1, Sod2, Sord, Spcs3, Sqle, Srebf1, Srm, Srpra, Ssr1,
Ssr3, St3gal5, Steap4, Stip1, Stt3a, Suclg1, Sult2a8, Surf4, Syvn1, Tat, Tdo2, Tfrc, Tgm2, Thrsp, Tkfc, Tlcd2, Tmed2, Tmed9, Tmem150a, Tmt1b, Tmx2, Tns1, Trabd, Tram1, Trp53inp2,
Tsku, Tspan31, Tspan4, Tst, Tuba1c, Tuba4a, Tubb5, Tubb2a, Txn2, Txndc5, Txnrd1, Ubc, Ubxn4, Uck1, Uggt1, Ugt2a3, Ugt2b34, Uqcrc1, Urah, Uso1, Vwa8, Wfdc21, Zbtb20, Zfp36l1
